Silenced gene: FAM161A
Species: Homo sapiens
Database: CM4AI KOLF21J CRISPRi Gene Perturbation Atlas, Harmonizome

Up-regulated genes (296):
A3GALT2, ABLIM3, ACOX2, ADGRG7, ADRB3, AGBL1, AHSG, AMIGO3, ANGPTL8, ANKK1, ANKRD6, ANXA1, AP1S1, APOC4, APRT, ARHGDIG, ASB15, ASPDH, ATP5IF1, ATP6V1G2, AURKC, BEND2, BLNK, BOLA2, BRD3,
BTBD19, C2orf78, CA5A, CACNA1I, CALHM1, CARD9, CARNS1, CCDC50, CCR7, CDH23, CEP295NL, CFAP157, CFAP276, CFAP97D1, CIDEA, CIMAP1B, CISD2, CLDN2, CLEC20A, CLTRN, COL6A6, COLEC10, CPLX3, CPSF4L, CRX,
CRYM, CSNK2A2IP, CTDP1, CUTC, CXCL14, CYLC1, CYP24A1, CYP2E1, DBNDD2, DEFB135, DMRTC1, DMWD, DNAI7, DPPA3, DRC7, DUSP13B, DUSP8, DYNLT5, EBF2, EBI3, EFCAB3, EI24, EMC3, EOLA1, EPO,
ERAP2, ERMN, EYA4, FAM110A, FAM163B, FASTKD1, FBXO39, FCGR2B, FEZ1, FGD2, FIMP1, FOXP2, FZD1, GABRA6, GABRB2, GABRR2, GALNT5, GBA3, GCC2, GGT5, GH2, GLIPR2, GLT6D1, GLYATL3, GOLGA6B,
GPR85, GPRC5A, GPRIN2, GRAP, GTPBP6, GZMA, HAMP, HES3, HFM1, HLA-C, HLA-DRB5, HMGA1, HPCA, HPX, HSBP1L1, IDI2, IGFL2, IL20, IL4I1, IMPG1, ISLR, ITIH1, KCNA6, KCTD19, KCTD2,
KISS1, KLHL6, L3MBTL4, LACTB, LGALS7B, LITAFD, LMOD2, LOC124903372, LONRF2, LRIT3, LRRC24, LRRC46, LRRK2, LSAMP, LSMEM2, LTF, LYL1, LYPD5, MAGEB3, MAGIX, MAP9, MBOAT7, MCCD1, MEIG1, MEP1B,
MGAM2, MINDY4, MIP, MMP3, MNX1, MORN5, MPP4, MTNR1B, MTRFR, MYBPHL, MYH7B, MYMK, MYO19, NACA, NDUFS5, NET1, NEUROG3, NFE2, NIPSNAP3B, NKX2-4, NKX6-2, NR0B1, NREP, NSD2, NT5C1B,
NTRK2, NUDT21, OR13A1, OR2D3, OR52E5, OR52P1, OR8J1, OTOP2, OXT, PALLD, PAX7, PCDHB11, PCDHGB1, PDCD1, PDE7B, PEX39, PFN4, PHB1, PHYHIP, PIRT, PLK3, PLK5, PNISR, PNLIPRP1, PNPLA1,
POF1B, POP7, PRF1, PRKAG3, PRND, PROZ, PRR20G, PRR23A, PRR35, PSTPIP2, PTGDR, PTH2, PYGO1, RAB39A, RAC1, RASL11B, RBBP8NL, RBP4, RHCG, RHOJ, RIPK4, RLBP1, RNF112, RNF185, RPEL1,
RPL24, S100A3, S100A6, SCRT2, SELP, SFN, SGCG, SH3BGRL3, SH3GLB1, SIDT1, SLBP, SLC17A8, SLC23A3, SLC25A3, SLC30A10, SLC35G5, SLC43A1, SLC47A2, SLC52A1, SLC5A1, SMIM23, SMIM38, SMIM41, SMPD1, SOX14,
SPHKAP, STK16, STOML2, STRC, SUN3, SYPL1, TAS1R1, TCEAL9, TEX36, TEX48, TEX50, THSD4, TIMD4, TM2D2, TM4SF19, TMEM184A, TMEM215, TMEM238L, TMEM31, TMIGD3, TMPRSS11F, TMPRSS12, TOPAZ1, TRIM42, TRPM5,
TSPAN8, TSPYL6, TSSK2, TTR, TYRP1, VCX3A, VSX1, VTCN1, WAPL, WFDC10A, XCR1, ZDHHC2, ZFP57, ZNF26, ZNF324B, ZNF436, ZNF467, ZNF503, ZNF98, ZNF99, ZSWIM2
